SAR1A
Homo sapiens, Enrichr library LINCS L1000 CRISPR KO Consensus Sigs

Set type: genes differentially expressed after knockdown, knockout, mutation or overexpression of the named gene
Resource: https://maayanlab.cloud/sigcom-lincs/#/Download

Up-regulated or higher (237):
AAMDC, ACE2, ACOT7, AHCY, AHNAK, AHNAK2, AKR7A2, AKR7A3, AMMECR1, APLP2, ARL4A, ASCL1, ASS1, ATP11B, ATP5MC2, AZU1, BAMBI, BBOX1, BCL11A, BEX1, BICD1, BIK, BMP7, CA12, CA4,
CALML5, CAMK2N1, CAPN9, CARHSP1, CASP1, CAVIN3, CCK, CCP110, CD93, CDH1, CHGA, CHGB, CLCA1, CLCA4, CLDN7, CLDN8, CLEC11A, CLNS1A, CLTB, CMAS, CNOT4, COG7, COPS7A, COXFA4L2, CRABP1,
CREB3L1, CRYBG1, CST6, CSTA, CX3CR1, CXADR, CYB5A, DCUN1D4, DDT, DDX3Y, DEFB1, DEPP1, DUSP6, E2F2, EEF1A2, EI24, EIF1AY, EIF3D, EIF3F, EIF4A1, ELANE, EPCAM, ESM1, ETFB, F12,
FABP1, FABP7, FAR2, FBXO9, FCGBP, FERMT1, FLG, FOXL2, FXYD3, GALNT6, GAP43, GLRX5, GPI, GRB7, GTF3A, GYPC, HAL, HAPLN1, HLA-DQA1, HPCAL1, HSD11B2, HSPA2, IER2, IGFBP2, IGLL1,
IL1R2, IMPACT, INAVA, INHBA, INSM1, ITGA4, KDM5D, KHDRBS3, KLF6, KLHDC8A, KRT14, KRT16, KRT20, KRT5, LEFTY1, LST1, LTA4H, MAL, MGST3, MIA, MICAL2, MLH1, MPHOSPH6, MRPL57, MS4A12,
MT1E, MUC2, NDRG1, NDUFB7, NEFM, NETO2, NOL3, NOTCH1, NPTX2, NRIP3, NSG1, NVL, PADI2, PAK1, PAPSS2, PARL, PCOLCE2, PCSK1, PCSK1N, PDCD4, PDZK1IP1, PGAP3, PHLDA2, PI3, PLAC8,
POLG2, POLR2I, PRTN3, PRUNE2, PSPH, PTX3, PUF60, PYCARD, RAB11FIP1, RAP1GAP2, RAP2A, RBM3, RBM34, RELB, RFC2, RGS10, RNF128, RPS4Y1, RPS5, RUNX1, S100A10, S100A14, S100A2, S100A7, SCAND1,
SCG2, SCGB2A1, SCNN1A, SDC1, SDC4, SEH1L, SERPINA1, SERPINA3, SERPINB1, SH2B3, SH3YL1, SHROOM2, SI, SLC22A4, SLC3A1, SMCO4, SNAP25, SNCA, SNRPD3, SOSTDC1, SPINK4, SPINT2, SPON1, SST, STAR,
STMN2, STN1, SUGCT, TAGLN3, TARBP1, TCTA, TEAD4, THBS1, TM7SF3, TNIP1, TOX3, TP53I3, TRAP1, TRIB2, TRIM36, TUBB2A, TUFT1, TXNDC9, TYRP1, UCHL1, UQCRC2, USP9Y, VAMP8, VDR, VEGFA,
VSNL1, WFDC1, WSB2, XPO7, XYLT1, YBX3, YWHAH, ZG16, ZIC1, ZMYND8, ZNF331, ZNF544

Down-regulated or lower (247):
ABAT, ABHD3, ACSL1, ACSL3, ADAM9, AGR2, AKAP12, AKR1C1, AKR1C2, AKR1C3, ALDH1A2, ALDH3A1, ANKRD17, ANXA3, APOLD1, AQP9, ARHGEF12, ARID4B, ARMCX3, ARPP19, ASPH, BCL6, BST2, CADM1, CAMP,
CAP2, CAPN6, CAPZA2, CCL18, CCL19, CCL21, CCNC, CD163, CD320, CDO1, CEP55, CFI, CHD7, CHN1, CHST12, CITED1, CLU, COL15A1, COL4A5, COL4A6, CPE, CSGALNACT1, CSRP2, CTSH, CXCL13,
CYP1B1, DCHS1, DCPH1, DDX3X, DES, DLC1, DLD, DLG1, DMXL2, DOCK9, DPT, DUSP1, ECHDC1, EFEMP1, EGFL6, EIF4G1, ELK3, ELL2, ELOVL5, EML4, ERBIN, F3, FADS1, FBLN1, FBN1,
FERMT2, FGA, FGG, FHL1, FILIP1L, FKBP11, FRS2, FUCA1, GAS1, GEM, GLA, GLUL, GNAS, GNG11, GNG12, GOLGA8A, GOLIM4, GOLM1, GPATCH8, HACD3, HECA, HHEX, HSD17B4, HSPA1A, HSPB8,
IGF1, IGF2BP3, IGHMBP2, IL11RA, IL33, IL6ST, INPP4B, IQGAP2, IRS1, ITGA6, KANK1, KCNN3, KIF14, KIF20A, KIF5B, LAMA5, LRIG1, LRP1, LRP10, LTF, LYPLA1, MACROD1, MAGEA3, MAGEA6, MAN2A1,
MAOA, MAP7, MEIS2, MEOX1, MERTK, MET, MFHAS1, MITF, MMD, MMP2, MN1, MNAT1, MPDZ, MSL1, MTUS1, MYBPC1, NBEA, NCOA2, NFIB, NINL, NIPSNAP2, NRCAM, OLFML2B, OSMR, P4HTM,
PALLD, PAX5, PBX1, PC, PCDH9, PCLAF, PCNA, PCP4, PDE4DIP, PDE8B, PDLIM3, PERP, PFKFB3, PGGHG, PHACTR2, PILRB, PLCB1, PLIN1, PLOD2, PLTP, PMM2, PNISR, PNN, POU2AF1, PSD3,
PTK2, RBPMS, RERE, RHOB, RHOBTB3, RIN2, RNF38, RPS6KA5, RTN2, S100P, SASH1, SC5D, SCARB2, SCD, SCUBE2, SDC2, SEMA3C, SH3BGRL, SIAH2, SLC16A1, SLC1A3, SLC25A13, SLC25A46, SLC39A6, SLCO4A1,
SLIT2, SLN, SMC1A, SMTN, SNX7, SORBS1, SPRY1, SPRY2, STARD13, STK39, SUB1, SVIL, SYNM, TAB2, TBC1D9, TCIM, TFPI2, TGFB1, TGM2, THBS4, TIMP1, TIMP3, TLK2, TMED5, TMEM106B,
TNC, TNIK, TNNC2, TPBG, TPD52L1, TPM4, TRAM1, TSPYL5, TTN, UBE2J1, UPK1B, VWF, WIPF1, YME1L1, YTHDF1, ZBTB18, ZBTB38, ZFPM2, ZMIZ1, ZNF12, ZNF423, ZNF589
